Organism: Homo sapiens
Source: CM4AI KOLF21J CRISPRi Gene Perturbation Atlas, Harmonizome

Up-regulated genes (218):
MUC6 FAM167B TAS2R19 MOS RHCG SLX1A MROH2A TPRX1 ZNF726 GBE1 CFAP57 MYH13 CRYBB2 TEX101 SHISA3 MYADML2 RPA4 EPHA10 H2BC7 SLC37A2 PTPRK EMCN EIF4G3 MAGEA12 MRO
PLAAT4 AKNA H4C12 GSC OR1L8 EIF3C CYP4A22 DNAJC22 CX3CR1 RNF223 BCAS1 RERGL SPRR2B SLITRK2 JCHAIN FGD6 DEFB109B MC5R FAM209A HS1BP3 S100A4 ADGRG7 ADGRE3 CLEC20A PTPN22
ASB15 BTC TEKT5 TNIP3 HIVEP3 COX8C NET1 EPO C11orf91 NPC1L1 ITGBL1 NCOA2 OR2A12 TAS2R46 GPR65 HR PRM1 SYCP1 AVPR1B PF4V1 DCST1 LCN9 GBP3 GARIN1A CHI3L2
CFAP68 DSG1 PLG GPR35 NOTCH2NLB H1-8 MRGPRX3 SPMIP9 SLC5A1 MAB21L3 OIT3 OTOP1 LRRC10B SMIM45 FAM162B MYEOV ARRB1 SMS LRRC63 HTR3E LRCOL1 GJA10 GFER AQP1 TMEM217
PADI3 BCL2A1 RNF44 GNG13 PADI6 CGB1 LSM14A C7 MR1 SLC38A8 OR2AJ1 SPDYE21 CXCL13 VPS4B CD226 LHX6 NRM UGT1A10 TMEM156 FUT6 HLA-DRB5 TRAF3 RNF17 SPAG8 ANKRD30B
EMC4 GPAT2 CIMIP2B CLCA1 H2BC1 RNASE9 GOLGA6C ZNF446 OR8J1 HELT MIOX KRT3 PLSCR2 OR2V2 KLF2 SLFN14 POU5F2 CIMIP4 FUT3 SCN2B ADAD2 PENK COX7B2 SAMD11 CREG2
CTSV OR6J1 SPDYE2B ISLR ELP1 MPIG6B HOMER3 TMEM40 FMOD ABCC8 HBB SLC8A1 NRGN HLA-DOB VN1R2 SYNGR3 SIGLEC1 IL1RN AJM1 KCNK12 MXRA8 HNF1A HGF CACNG3 TRIM40
LOC124903185 CCN5 MON1B SERPINB3 QTMAN PNLIPRP1 F5 PTER NKPD1 PIWIL3 NXF2B FOXN4 CALHM2 NRROS THRSP CCDC121 A3GALT2 ANXA10 TREH TMPRSS11F CPHXL HACD2 PTH2 ZCCHC18 ALYREF
OR2L2 TMEM255A BANF2 IRX5 FAM221B ODF1 GYPB BSND SCN3A RIIAD1 USH1G VAX2 CPZ CBLN3 FAM161B PRSS38 IL4 EGR3

Silenced gene: RYBP
